Experiment: NR2F6
Organism: Homo sapiens
Source: ChEA3 benchmark signatures
Content: genes that change after knockdown of a transcription factor in a lymphoblastoid line

Genes (600):
HERC6, NAA60, MAP1LC3A, AACS, MICAL1, D2HGDH, AKAP13, KLK4, RHBDL2, EIF2B5, GRM8, TNFRSF11B, RFC4, NGRN, HELZ2, ADAM15, RASSF4, NQO1, ZNF512, HCK, PEX11B, ZNF12, SFXN1, CCDC174, EPSTI1,
CHST12, TTC9, CCDC106, SS18L1, ARHGEF3, GNG7, CDK5RAP2, CCR2, FCRLA, TRMT2A, KLHL5, MIB2, RGS19, BCAT1, FAF2, EPDR1, GBP1, CRTC3, ZNF428, SERINC1, SLC25A43, LINC02245, PAXBP1, ATP5F1B, ICA1,
RSAD2, SLC39A14, ZNF526, ZNF296, ACKR3, GAMT, XCL1, SND1, TRIP10, CHST15, NCAN, DYNLT1, B4GALT5, ZNF652, LAMP3, IFNG, ALG3, RAB9A, TMED5, IFI6, PTGES3L-AARSD1, TLR6, RBM3, CCNF, ZNF250,
MTMR4, MERTK, RPL34, PTBP3, ACTA2, UBN2, IFI44L, GAP43, RGMA, IRF1, SMIM1, NHLRC3, NKIRAS2, SLC35A3, UVRAG, RAB29, HERPUD1, NDRG4, SIMC1, ST13, TMED9, FHL2, LZIC, INHBE, C9orf78,
AATF, IP6K1, SDHAF1, TRIAP1, CHIC2, UBL4A, PON2, NECAP2, UQCC4, CLIC1, TXNDC12, TNPO2, PTMS, PKMYT1, ABI3, DECR2, PATE2, THEMIS2, SC5D, ULK1, CDC42EP4, FNBP4, DCTN3, NEURL1B, ATP6V1E2,
CRYM, AKAP11, RPL17, MTBP, CCND2, GNAI2, ATP8A1, N4BP2, C1GALT1C1, PARP9, FABP4, NBDY, SLC3A2, CCR1, DDOST, NCALD, RAB23, ME1, MAP2K4, GOLGA6L6, GBP4, ADAM19, CTNNA1, OPN3, HSBP1,
DEXI, ECI2, ARAP1, TFEB, BCO1, HK1, VPS37B, STRN4, RBM22, NCF1C, INPP1, ZBED4, RRP36, HTT, SLC38A9, PLD1, AHCTF1, HK2, MLF2, RPS26P11, MX2, RNASEL, MYRF, ZNF786, PSMF1,
YDJC, RPGR, PEX19, BIN1, SUCLG2, KIF21B, MSRB2, GLYCTK, SLC35A1, DENND5A, OSER1, PIPSL, ZNHIT6, TRAPPC6A, COQ5, CALN1, PLA1A, TESC, ZC3HC1, CCDC24, MON2, CYB5R3, MRPL32, BLVRA, CDH2,
VKORC1, ADAM17, PBX3, TOP2B, LSG1, ZFP3, TSLIG3C, WASHC5, FCRL4, ING4, GPATCH3, VCL, AARS2, EP400, ZMYND8, CFAP119, DUSP14, INPPL1, IMP4, PTP4A3, CD74, PRMT5, GZMH, ABCC10, EEF1AKMT1,
B4GALT3, CPAP, TATDN3, ENPP4, UAP1L1, MAD2L1BP, ALKBH5, INTS15, TPRG1, PCCB, FAIM, RRP7A, LST1, C12orf57, CCNL1, TAOK3, CDC34, PABPC5, DDX11, APOBEC3B, ZFTA, PTK2, FAM111A, ZNF598, VTA1,
C5orf24, POLR1H, TGIF1, SHROOM4, LINC00290, CLIP3, FCRL5, IFI27, PYCR3, COQ8A, MAL, SLC43A2, MYO1G, ACP5, FOXM1, PNKD, IKZF2, FBXW5, CA2, PMF1, RAD9A, BCL3, ATP6V0A1, ZNF613, MTERF3,
AP3M2, COQ2, SH3GLB2, TSR3, WARS1, NUDT14, CEP78, ODAD3, JAZF1, TIMELESS, CREG1, SLC39A1, PLEKHO2, ZNF337, SNCA, KANSL1, GRPEL1, APOBEC3H, NSD3, SGTA, ITGA1, SNX22, IPO5, P2RY10, CD69,
TACC1, RMND1, NOL6, RAP2A, TMEM168, ZNF777, SLC25A15, UROS, GUSBP2, PXT1, SNX1, ZNF580, ATP6V1D, PTPRCAP, NAPSB, HEMK2, GRHPR, GPR137B, ARHGAP23, NICOL1, MRPL11, CHI3L2, PAXIP1, NR2F6, GRK6,
TMEM97, PLXNB1, CBFB, ZNF524, PATL1, SLC44A1, S100A10, USP22, STAMBPL1, ALAD, RPP40, TANGO2, EVI2B, SLC35C1, TPGS2, CACFD1, INO80C, SNHG1, BIK, LAG3, SMCR5, COL9A2, SNHG29, EID3, AKR1B1,
NEXN, STAT1, TMUB2, POLR2C, KAT2B, ANGPTL6, KDM3B, HIPK2, ST6GALNAC4, PPP3CC, RFLNB, ARV1, RPS15, ANKRD29, FAM167A, B4GALT7, RASSF2, SNORD14A, CHD1, PRKCQ, RNPS1, NSMCE3, DNAJC25, JAG1, RPEL1,
CSE1L, LGALS14, RHOU, MRPS7, ALOX5AP, HADHB, RAB11FIP1, TMEM214, ANKFY1, DNAJC1, RXRA, L3HYPDH, FKBP3, ZBTB22, ARHGAP27, PIDD1, PEPD, MICALL1, RNF123, PCYOX1, RSPO2, MAP7D2, GOLGA5, MACROH2A1, FAAP100,
LGALS3, FANCE, MFSD1, ACTG1, HACL2, CCT5, AMMECR1L, SUN1, DHRS9, GOLGA3, BLOC1S6, KYNU, RBM10, DENND2D, GAS2, HDHD3, BNIP2, TGDS, HIBADH, MYB, HDGF, SNORA3B, ALDH2, PAQR7, MARCKSL1,
GGA2, CHMP6, INTS3, GLE1, GPC4, MRPS31, CERS6, RPS6KA4, GALC, RPL39L, CIAO1, S100A6, UBL5, RSRP1, CPEB2, PITRM1, HSPA4L, IRAG2, IFNAR1, MAPKAP1, KLF9, IFNA2, ST3GAL3, POP4, USP3,
DDX19B, KRT10-AS1, STX5, PLA2G4C, GRIPAP1, LTA, AP4B1, ZMYM5, SNRPA, COL5A1, ATP1A1, SRA1, NAB1, ABCC5, TIMM21, UGDH, RTN4, ZC3H12A, CNOT6L, DPH3, PIF1, CKB, S100A4, CHAMP1, JAK1,
RAB2A, MLKL, PAN2, ATP5F1A, RNF145, RTN4IP1, A4GALT, RPL13AP6, CCR7, DNAJB9, FBXO6, PRDM1, SNHG7, ELOVL6, DAZAP2, RIPOR1, SERGEF, SCAND1, S100A11, CBS, PMM1, XPC, KLF10, CD163L1, FAABTP,
IFT38, NOP53, GNE, EDC3, XRN1, LIMA1, TBC1D19, ZNF326, BLMH, LHX2, CLIC6, SHMT2, POLE2, XBP1, ARHGEF40, CMBL, DENND6B, CYBRD1, SLC35B2, NFX1, TFAM, CPNE5, KLF2, SEC61A1, MRPL37,
RNGTT, HELLS, PLPP1, GNB2, ZNF143, CARD16, PA2G4, CTSS, OSBPL9, MRTO4, MOB3A, ARFIP1, ALAS1, SEPTIN9, PDK1, SNTB1, DICER1, LTB, WDR24, FRMD6, HARS1, CEP131, YPEL5, CXCL9, TBC1D10B,
ZEB2, LYST, SPATA24, MIR98, SRCAP, DDX51, LAS1L, LGALS1, RBFA, TIPE3, CXCL10, IMPA2, CUTA, PGRMC2, SCMH1, KCNMB1, DSG2, SNORA73B, LARS2, TIMM44, CYTH4, DHPS, TRIM21, LTAP1, EXO1,
PGS1, PTOV1, FBXL20, LGALS8, DANCR, FASTKD5, SLC7A7, ITCH, LACTB, LGALSL, IDO2, ANKRD24, FCGRT, DRAP1, TBCK, FAM3A, IL13RA1, GIN1, PHAX, PARP10, SURF4, TRIM44, CSTB, CARD8, HNF1B
